# Genes Up-Regulated In HDACi-4b Treated PBMCs From Friedreich Ataxia Patients Vs Controls GSE30933

Organism: Homo sapiens
Source: Enrichr library HDSigDB Human 2021
Set type: gene signatures collected for Huntington's disease research
Resource: https://www.hdinhd.org/

Genes (696):
PNMA3, ATP6V1F, FAAH, WASHC2C, TREM2, ITGA5, CSAD, MED8, CDK5RAP3, AMY1B, TOP3B, RAB3IL1, LPAR6, AHNAK, GTPBP2, APBB3, CTNNA1, ZDHHC7, FLAD1, ATP6AP1, TRGC2, MAP3K6, CYGB, LAMTOR4, UBXN6,
MITF, GRN, TPD52L2, AGAP3, GABBR1, SLC67A1, VAC14, ROBO3, GPR137, TMEM234, MS4A14, DPEP2, SHKBP1, MICAL1, H4C6, PIDD1, ARHGAP30, TPRA1, SDS, COX19, HDGF, CUBN, ATP6V0B, CAVIN3, COG1,
MAGED2, CLMN, H4C4, EFEMP2, SERTAD1, DICER1, NIN, RENBP, MSR1, ABCC1, ANGPTL6, TRABD, IMPDH1, PYROXD2, NTN5, PRKCD, EMP1, DGAT1, YIF1B, ARHGAP27, POMT1, H3C13, IL9R, ADAP2, ADHFE1,
SFT2D3, QKI, PIK3R5, TSPAN32, GPR162, CMIP, IL10, DOK3, SRPRA, SERPINF1, FICD, SMOX, H2AC4, ZP3, CXCR3, POLD4, CDH23, CARD19, APLP2, CELF6, PRRT2, AFF4, CAPG, FES, PAM,
DYNLRB1, H3C15, TCIRG1, VMP1, ITSN1, CTNS, TMEM143, TPM2, WASH2P, SH3TC1, CES4A, TCF4, ANKHD1, TFPT, HPS1, CAT, PACSIN1, FLYWCH1, PTTG1IP, AMT, TMEM80, MVB12A, PLAU, ABHD16A, PLD1,
LGALS1, B4GAT1, ANO10, KIAA0513, CAPNS1, SLC6A6, H4C13, STK16, SYNE4, HMGCL, KLHL22, ID2, SLC26A6, PIN1, STX1A, LGMN, LTK, CCL18, ABR, BTN2A1, ALG13, LHFPL2, NFRKB, PLXNA3, TKFC,
GMPPA, MRAS, NCSTN, COL18A1, H4C12, P3H1, CLDN23, TSPO, TMC8, NSUN5P2, MAP3K3, CYTH4, PLEC, CCL3, TRGC1, SLC29A3, CRAT, SLC27A1, RGS12, ITGB5, LAPTM5, ADAM15, SRPX, CYP2S1, SHARPIN,
TYK2, GALK1, NPEPL1, PECAM1, MUTYH, ARSB, TMEM115, TCN2, MST1L, H4C16, PLBD2, SULT1A4, UROS, BRAT1, SMIM3, PNKD, NUPR1, ATP6V1D, DUSP18, STK36, RNF166, RRAS, TSPAN4, SLC49A3, PTK6,
RNASE4, SMARCD3, GNRH1, PLOD1, CLCN7, NUDT16, ST3GAL1, LMAN2L, EVI5L, SNX20, PDLIM7, CACNA2D4, CFAP46, ZMYND10, NRBP2, ZBTB48, EIF5A, ZMIZ1, CRTAP, ELF4, OPLAH, HTRA1, LZTR1, BEST1, ALG3,
TMEM255B, SLC61A1, SEMA4A, SHFL, WNT10B, SLC23A2, GNG11, ARRB1, SLC43A2, TIA1, FBXO44, CAMK1D, ZGPAT, USF1, ERGIC3, ARHGAP33, CTSD, HSF4, B4GALT7, ALAD, NOL12, KMT5C, ABTB1, STK25, SLC11A2,
MGAT1, H4C11, PFKFB4, NCF4, DGCR6L, WASH3P, PSENEN, HPS3, CLDN15, TMEM219, ABCC3, LTBP4, ATG7, LRCH4, OSBPL7, CDKN2C, ATP6V0C, FGR, TERF2IP, JAML, CPQ, CCDC106, CIMAP1B, LYL1, TELO2,
AVP, DPP7, SGSH, SLC37A2, APH1B, TXNRD2, CD82, TEPSIN, CYB561A3, NME3, TPCN2, NINJ1, GSN, SLC22A16, RHBDD2, SPTLC1, NOAZFP, AMY1C, PDIA6, OSGIN1, ARFGAP2, COPG1, MYO9B, SIPA1, ABHD4,
DAB2, LOXL3, TMEM120A, TRPM4, WASH4P, PLEKHB2, ID3, DAGLA, RASSF7, MED25, CXCR4, GIT2, RBMS1, IGFLR1, SLC47A1, GPX1, SLC2A8, TMEM94, MANBA, MGLL, RAPGEF1, RRBP1, ANKHD1-EIF4EBP3, RNASEL, FXYD6P3,
PCBD1, WASHC1, TAPBP, SCARB1, CCDC9B, RIPK3, ARID3A, HS3ST2, BSCL2, SPNS1, C3, LTB4R, KLHL6, DNAJC4, ACCS, TYMP, H4C1, MLLT6, RPS6KA2, SLC33A2, MACROH2A1, H2AC8, H4C9, TBC1D5, CYBA,
P2RX1, PPDPF, EIF2AK1, TP53I13, FKBP4, MROH7, ENTPD6, TDO2, H4C3, POP5, VPS52, MGST1, NOXA1, PLCB2, LY86, SCAMP2, GLB1, GM2A, LMNA, PIGG, MAMDC4, ECM1, TPCN1, TCEAL9, TNK2,
RGL2, STRADA, G6PC3, PSTPIP1, H4C5, ANXA2P2, TRIOBP, HSD17B14, COX8A, H4C15, CPSF1, ATG16L2, MYO1F, HEATR5B, RASSF5, ENTPD1, DHDH, STRN4, EMILIN2, AOC1, PHACTR1, OLFML2B, SDSL, ALDH3B1, ASAH1,
SSC4D, KAT2A, JOSD2, GCHFR, CAPN3, PIGQ, ZBTB25, TYSND1, CLEC2D, ADAM28, AMY2B, ARHGAP4, VPS28, WASH6P, ZFAND2B, SLC35F6, HMOX1, ASPSCR1, ACVR1B, TNS1, CCS, OGFRL1, SPINT2, TRIM47, CLPTM1,
PACS2, NRROS, CSTF3, FCGRT, FAM174A, WBP1L, SDR39U1, TMUB2, FABP4, BMP2K, TMEM175, TBC1D2B, ACTB, DDRGK1, ARMCX3, TRIP6, SPATA20, CA11, DPM3, CDKAL1, CD84, BCS1L, CCL3L3, SLC52A2, MAPK13,
LAIR1, CRELD1, TMEM205, RCN3, SULT1A1, FRS3, SLC3A2, IFT122, RSRP1, MR1, GAB3, ZNF446, ST6GALNAC2, SNHG11, MS4A4E, JUP, ELANE, ZFHX3, TSC22D3, HVCN1, WDR81, MXD4, E4F1, CSTB, RNASEK,
VKORC1, H4C2, ATP6V0D1, ZYX, AP2M1, THEM6, TMEM9, SELENOO, APOBR, HEXB, PKD2L1, PARVG, ALS2CL, GAA, ACP5, DHRS9, ADA, CTSV, TIMP1, SLC25A19, BAG6, ATP6V0A1, TBCD, HELB, FIG4,
PLD3, GNL1, AKR1A1, PIGP, TAX1BP3, CDK11A, CLEC11A, IRF2BP2, CLDN7, PLA2G15, ACVRL1, TMEM138, POFUT2, MRPL43, PDPN, COG4, SPSB3, ASCC2, COL6A2, NAGK, TBC1D2, DEF8, LAMTOR1, HGS, METRNL,
CTSA, MERTK, DIDO1, VPS16, GBGT1, FADS3, EML3, NSMCE1, CHST13, MOB3A, IDH3G, PAX8, EPHB2, DMAP1, PSAP, AK1, SGPL1, P2RX4, M1AP, NEU1, SLC38A10, NT5DC2, NSUN5, PPP1R15A, PAQR4,
AMY2A, FAM3A, SIGIRR, LGALS3, VWF, SCAMP3, SULT1A2, MAPK8IP1, GLMP, GLE1, P4HA2, CTSL, AVPI1, APBA3, ADORA2B, PHYKPL, GGA1, SULT1A3, YIF1A, SMAD6, CLEC3B, WDR86, SLC26A11, SAMD3, BCAP31,
TAGLN, DGCR6, DCXR, ARPC4, MAN1B1, MCOLN1, SSH3, MBD6, MARCHF2, SEMA6B, CREB3L2, CFP, ATP6V0D2, FAM193B, STX5, ENO3, ASGR2, ILF3, C1QTNF6, SLC47A2, ALOX5, BTN2A2, FLCN, H4C14, UBA7,
NFYA, ANXA2, TNFAIP2, PILRB, SNX8, EIF5AL1, NUDT14, SLX1B, STMN3, SORT1, SHB, ADAMTSL4, BIRC2, TIMM17B, TRIM65, TDRD9, SPARC, MLPH, NLGN2, BTN2A3P, CAMKK2, MAP4K1, PIWIL2, HM13, DENND1C,
H3C14, FAAP100, UCKL1, TUBB3, CFAP410, GAK, RNASE6, AMY1A, NADSYN1, DDX41, PMP22, TNFRSF14, SLC8B1, TNFRSF1B, SLX1A, LRSAM1, WASHC2A, NADK, LRPAP1, GSDMD, ACADVL, EXOC3, RASSF4, RASAL1, SNX24,
MST1, LAIR2, SLC25A34, PLEKHF1, MS4A4A, CCL3L1, H4C8, COL9A2, PTRH1, NFKBID, CINP, NUBP1, ADCY4, FXYD6, PPM1K, DMXL2, EEPD1, DAGLB, SLC52A1, ACOT2, TMEM163, TRIM3, CSNK1A1, ZNF467, RNF123,
AP2A2, TCF25, PNPLA7, CUEDC1, RAB4B, PTCD1, EDEM2, ATOX1, ACOT1, ALDH16A1, FBXW4, MIR22HG, RNPEP, WNT10A, WDR11, CDK11B, GIMAP6, COMT, TUBG2, TUT1, ORAI3

Study: GSE30933
